Screen: Cell-essential genes and growth restrictive genes in an EGFR-T790M/L858R mutant background in PC-9, Mutation: EGFR (ETG1956) T790M/L858R
Species: Homo sapiens
Database: BioGRID ORCS
Description: Genes with a significant negative CRISPR Score confer decreased growth in an EGFR mutant background upon KO (essential), genes with a significant positive CRISPR score confer increased growth in an EGFR mutant background upon KO (growth restrictive)
Cells: PC-9 (Lung Adenocarcinoma Cell Line)
Setup: Timecourse, 12 Doublings, Mutation: EGFR (ETG1956) T790M/L858R
Phenotype: cell proliferation
Library: Brunello (human) (CRISPRn, knockout, Cas9)
Format: Pool, positive and negative selection
Genes scored: 19363
Analysis: MaGeCK
Hit criterion: Score.1 (CRISPR Score (CS)) < -0.5 AND Score.2 (Log10 (p-value)) > 1.3 OR Score.1 (CRISPR Score (CS)) > 0.5 AND Score.2 (Log10 (p-value)) > 1.3
Study: Vichas A (2021), PMID 34373451

Hits (1603):
EIF4A3, RUVBL1, CCDC28A-AS1, CAPZB, KPNB1, NLE1, RPL3, PGD, RPS13, PCNA, U2AF1, COPS2, RPL27, MYC, GPN2, HSPE1, ERCC2, NOL10, GTPBP4, SNRPD3, RPS15, PRPF38A, RPL24, DCAF1, ELL,
RPL8, CDK9, NUDT21, HARS1, HSPA5, POLR2A, SNRPG, GFPT1, PLK1, NFS1, TOP2A, SNRPF, CIAO2B, POLR2L, CDK1, FNTA, SOD1, RPL12, PRPF8, RPL34, TERF2, MAT2A, SF3B3, PSMD14, EIF3A,
HSPA9, RPL18, PSMB4, RPL6, PSMB2, PSMB5, RPS10-NUDT3, MED14, POLE, CSE1L, DDX47, VARS1, RPS19, NOL6, KIF11, RPL11, LSG1, PSMA6, CLTC, IARS1, FDX2, RPLP0, RPS8, TRMT112, DHFR,
RPL5, RPA3, IPO13, DUT, INTS6, ABCE1, ACTB, WDR46, RHEB, VCP, SCAP, SUPT16H, MFAP1, RPS17, ELP3, RPIA, SDHC, SNRPA1, SMC2, VPS25, RPL28, CCT6A, UXS1, RPS18, MTREX,
TAF1B, RPS11, SNRPD1, RPL37A, DDX23, RPS23, EIF2S3, PSMD3, RPS10, EIF6, EIF4E, SRSF7, SSU72, PRELID3B, TICRR, IARS2, RPS26, TIPIN, SUPT6H, SNRPD2, NEDD8, RPLP1, KARS1, TUBG1, GRPEL1,
COPA, RPS4X, UBA52, RPSA, NMT1, NOP56, UBA1, CEBPZ, BUD31, XRN2, RIC1, EEF1A1, SEC22B, HSPD1, DHX37, GMPPB, RPL19, RPL30, RPLP2, LSM7, ERCC3, EIF2B3, POLR3B, LSM4, DDX54,
PPP1CB, POLR3C, ANAPC11, COPB2, MAK16, RPS24, QARS1, EIF4A1, RPS14, INTS1, LARS1, RPS15A, RPL15, WDR18, GINS2, TBL3, COPE, POLR3H, RAN, HSCB, SFPQ, KAT8, RPL31, CDC45, SF3B2,
DNAJC17, COX17, MBTPS2, RPF2, SF1, CNOT3, MARS1, FAU, RPS27, UROD, PWP2, MDN1, CIAO3, RPS3A, DAD1, DDX20, XPO1, TUBGCP2, ADSL, ZNHIT2, DNA2, RAE1, NUTF2, TANGO6, SDAD1,
RPL23, XRCC5, PSMD7, MCM3, SRSF1, TBC1D3D, PSMA4, PSMA7, RRM1, NOP58, NARS1, ATP2A2, CARS1, USO1, PRMT5, TBCC, SPC24, PRMT1, PSMB1, SUMO2, PGS1, ALAS1, ERH, TRRAP, CSNK1A1,
RPL9, PHB2, TRIAP1, RPL17, TUBB, RPS20, SRP54, BIRC5, PSMC1, DIS3, SYS1, TBC1D3I, TIMM10, PSMG3, ARMC7, RPS5, PFDN2, FDXR, DHPS, CCT7, CAD, DPH3, WDR74, ECT2, SACM1L,
PLRG1, BUB3, AFG2B, RPS25, MED6, GPN1, BCL2L2-PABPN1, EIF5A, RPL4, SMU1, GPHRA, TFRC, RPS6, GTF2H1, HMGCS1, NAPA, POLA1, VPS28, PPIAL4E, PHF5A, CCT4, DYNLRB1, RTCB, PRC1, MCM7,
RPL17-C18orf32, RPL7, UTP15, COA5, EIF4G1, PPP4C, LRRC37A, COX15, ABCF1, YRDC, NHP2, PPP1R11, FNTB, GNL3, EGFR, UBR4, DTYMK, CHMP6, NAA10, CRNKL1, RPL10A, DOLK, HCFC1, NAMPT, RPL38,
ALAD, PSMB7, COPB1, ATP1A1, SF3B5, MAD2L2, RPL18A, TCP1, XAB2, DKC1, SNRNP25, EXOSC9, RFC5, PRPF4, RPL23A, RPS16, CPSF3, DNAJC11, UBE2N, SPDYE2, UTP20, CENPM, NOP2, PRIM1, UTP4,
POLR2I, SLC7A5, NUBP1, RPS9, GAPDH, BUD23, ATP6V0D1, EIF1AX, SMC3, MRPL57, CDK12, ATP6V0C, PPP1R8, WDR77, UBL5, CFAP298, IK, ARF4, RPL32, RPL26, PRPF40A, RPE, SAMM50, RPAP2, ATP6V1H,
TTC27, RPS28, ATP6AP1, TAF6, CDK7, PPCDC, RPL21, LSM2, RBBP4, RPP21, UXT, PTPMT1, RFC3, NUP160, RPS2, NSA2, DDX55, PCBP1, POLR3A, RPL37, POLD2, ATP6V1D, CHAF1B, SRSF2, STAMBP,
DPAGT1, CDC123, CPSF2, RCL1, AAMP, CKAP5, VHL, RPS29, NUP98, RSL24D1, POLR2J, DTL, TAF1, PSMD6, TUT1, PREB, HNRNPC, DONSON, EXOSC2, PSMB3, NPIPA1, RPL36, PSMA5, SF3B1, PGM3,
UBA2, SS18L2, NXF1, LYRM4, MBTPS1, PSMA3, NOP16, SBDS, DNLZ, YARS1, RPL14, UBE2I, PPAT, RBM8A, ZNF207, NACA, EIF2S2, DNM2, ALG11, VPS13D, LTO1, ATP6V1G1, CCNB1, LUC7L3, AARS1,
PRPF19, WDR55, RRM2, URI1, GART, PAK1IP1, EXOSC10, TPK1, IGBP1, RBX1, DCTN6, USP39, GRB2, AURKA, GBF1, SEPTIN7, DDX3X, ATP6V1A, FBL, DHX9, PHB1, PSMD4, PSMD1, PSMC4, ICE2,
ASH2L, SLC7A1, CENPK, WDR70, NPLOC4, METAP2, SKA2, PAICS, HNRNPU, CGB5, IMP4, AGAP4, RPL27A, CDC37, HAUS5, PSMA2, DHODH, CIAO1, LONP1, TPRKB, PSMB6, PGGT1B, TP53RK, TOMM22, GARS1,
EXOSC5, CHEK1, CDC20, EIF3I, TBC1D3L, TBC1D3H, MOCS3, FUBP1, AURKB, WDR75, NUP93, PAFAH1B1, SNRNP200, SEC13, RACK1, PSMC6, LSM6, INTS11, PHAX, UBA3, RUVBL2, SLC33A1, PSMC5, ATP6V1B2, METTL16,
POLR2C, RAD51, TRAPPC3, ECD, KIF23, PPIL2, PRELID1, NOL9, GPHRB, SEC61A1, UTP6, TAMM41, NOP53, ANKRD49, BANP, CYCS, RPS3, CLNS1A, NMD3, POLR1E, EIF3B, TOPBP1, GTF2A2, TPT1, NUP155,
TPI1, NOP10, RPL35A, NBPF10, NSF, RPN1, DGCR8, CPSF4, USP37, SMC4, DHX15, UQCRQ, AP2S1, INTS9, WDHD1, SDHB, NCAPD3, TSR2, SKP1, SNRNP48, ZNF626, NCAPG2, NIFK, KRT18, LRRC37A3,
EIF2B5, SCD, ARL2, TBC1D3G, CYB5A, PSMC2, PSMD13, CEP85, UQCRC1, WDR12, DDOST, HNRNPL, UTP11, ENO1, HINFP, H3C15, POLR2K, RRP12, PPIAL4F, WDR36, IMP3, RBM22, MTHFD1, NPIPA2, TBP,
EFTUD2, EMC7, FCF1, MCM6, GMNN, GFER, CRCP, MRPL37, HNRNPK, SF3B4, NIP7, VMA12, RIOK2, RRS1, CCNH, DDX21, RPL39, SNRNP40, POLR2F, WDR1, RPAP1, ARIH1, CUL3, TNPO1, RARS1,
TUBGCP4, INTS7, ALG13, UMPS, PSMD11, RPL35, POLR2D, CDC5L, UQCRC2, ALG2, RRP9, TKT, NOC4L, PSMG2, RPL13, LAS1L, EIF1AD, STRAP, FARSA, U2AF2, DMAP1, PDCD11, CCT3, EIF2S1, GNB1L,
VMP1, TOMM40, RBM39, BUB1B, SRSF3, GINS3, TIMELESS, SAE1, ATIC, PPCS, WDR43, LSM8, EIF3G, TRPM7, ATP6V0B, BRIX1, NELFB, URB2, MVK, SDE2, RBM25, METTL14, MED4, CDCA8, RCC1L,
SNRPE, PWP1, CACTIN, SPDYE6, TSLIG1, WEE1, GEMIN2, CAP1, PFDN5, INTS14, ITGB1, CMTR1, GNL2, RPTOR, POLD1, COPS5, GOLGA8K, USPL1, POLR1C, CENATAC, RPS27A, RFK, GTF3A, POLR1A, TELO2,
POLR2E, PRORP, ELOB, PMPCB, PDRG1, PPP6C, COG4, SNRNP70, RNGTT, HSPE1-MOB4, GOLGA6L1, AGAP9, ESS2, ELAC2, PDCD7, TAF1C, UBE2F, COPS4, ALG1, RFT1, RAD51C, UTP25, GGPS1, G6PD, ARHGAP33,
COASY, SF3A1, PMF1-BGLAP, AP2M1, RFC2, MPHOSPH10, ATP6AP2, NCBP1, KCMF1, PES1, POLR3K, POLR1B, RMP64, DDX42, AFG3L2, TUFM, MTOR, GTF2H3, WASHC1, RPF1, DDX46, DHX33, NSMCE3, PSMC3, DUX4,
XPO5, LRR1, TBC1D3K, TOP3A, WDR82, NUS1, CTR9, PFAS, GMPS, TXN, SMC6, NAA50, PGAM1, EIF2B4, CTU2, TINF2, CGB1, MED12, EAF1, UBAP1, CCND1, VARS2, NR2C2AP, TPX2, DHDDS,
FIP1L1, RACGAP1, ACO2, POP5, RBBP5, NOB1, RSL1D1, EIF3CL, NBAS, RPL10, RRN3, PMPCA, H3-3A, ISY1, TRMT5, ZNF574, PSMD8, RCC1, ABCB7, GALNT13-AS1, CDK4, SHQ1, XRCC3, UBA5, UPF1,
XRCC6, RPL7L1, ORC1, UTP23, RPL7A, MRPL4, NBPF9, TUBGCP3, NAT10, OXA1L, THOC1, DOHH, POLR2J3, DHX8, DNMT1, SNU13, ZBTB17, ANAPC1, TGIF1, MED11, DCTN5, CINP, SETD1A, TOMM20, MYBL2,
SSRP1, PDPK1, TOE1, EIF2B2, TAF2, NVL, NUP214, POLR1D, PPP1R12A, SEH1L, NOC2L, SNRNP35, SUPT5H, CDK2, CHAF1A, TBC1D3B, GET1, IMPDH2, RPA1, CCT2, KTI12, NBPF15, CDC7, OGT, EIF3D,
CCT5, SDHA, MED26, PCBP2, PYROXD1, RPP30, BRF2, HUWE1, USB1, TRAPPC11, DNAJC8, TRAPPC1, DDX18, POLR3F, SYMPK, EMG1, MTBP, LENG8, RPAP3, GPS1, GPX4, CHURC1-FNTB, OGDH, AK6, PRPF38B,
MED21, PLA2G10, EIF3C, ZC3H8, TBC1D3F, ZPR1, RABGGTA, RBM17, ILF2, NOL12, GTF3C3, VPS51, NOSIP, PPIE, FPGS, MVD, PSMD12, SNRNP27, NBPF14, AMY1B, MED28, PELP1, COPS6, RPA2, NUP85,
MRPL44, LSM11, PRPF31, VPS16, THG1L, GRWD1, MED8, WARS1, HYPK, RPAIN, TIMM9, GNL3L, ZCCHC9, RPN2, PTPN11, NCAPG, PGK1, POP7, TTI2, CLP1, DDX10, MRPL38, ANKRD20A1, CTU1, CGB7,
INO80, DDX41, TIMM17A, THOC3, ILF3, COPS3, DDX49, CHMP5, SUPV3L1, SMNDC1, SNUPN, ORC3, MRPS25, SART3, DNAJC9, DARS1, ELP1, ZNG1C, HMGCR, SPDYE2B, MRPS12, RANGAP1, CDIPT, PPIAL4A, ETF1,
POP1, PI4KA, NUP88, NELFCD, YARS2, TNPO3, ALDOA, EIF5, U2SURP, CDRT15P3, YKT6, DCAF13, ITGA3, BOP1, NUP58, TRIM49C, ISCA2, SUPT4H1, ANAPC5, LIN52, INTS4, HSD17B10, MRTO4, COA6, RABGGTB,
TIMM13, PPWD1, HSP90B1, COPG1, ELP5, RPL13A, ZNF830, RFC1, ANKRD20A3P, MASTL, AMY1C, NPM1, TPR, RBM19, PMVK, LSM5, CPSF6, TBC1D3C, PRPF6, DHX36, ATP6V1C1, NIPBL, LARS2, TMED10, POLR2G,
DDX56, NFYC, PSMA1, SEM1, ANAPC2, H2AC13, SMG1, SASS6, WDR25, RPS21, ISCU, ZCRB1, GOSR2, UBE2L3, COG8, RPS12, PPP2CA, MMS19, INTS2, SNF8, TUBA1B, IPPK, DDX6, AQR, SNW1,
RAB10, TRAPPC5, PARS2, SAP18, HSD17B12, NSMCE4A, BRF1, NAE1, CENPN, GPKOW, ARF6, ESF1, NEDD1, TUBA1C, PPA1, NOP14, SRP14, PAXBP1, FTSJ3, RUMY3, TARS2, THAP1, DYNC1H1, PPIL4, CDC23,
BMS1, MRPL43, TBCE, SRP9, EIF3E, PCID2, AHCY, POLR1H, HAUS8, GTF2E2, IPO11, DLD, AIRIM, BTF3, HAUS6, MCM4, RFPL4A, VPS33A, ACACA, KNL1, AMY1A, PNPT1, GSPT1, LIN9, MEPCE,
WDR3, SSB, TAF1A, RNPS1, POLRMT, NUF2, HAUS4, FAM25C, MFN2, PPAN, ATXN10, GNPNAT1, NUCLEOLIN, GLRX5, GABPB1, IPO7, DDX52, RELB, DBR1, SON, VPS26A, SF3A3, SMC1A, SBNO1, POLE2,
METAP1, AATF, SNRPB, TECR, BECN1, YTHDC1, DR1, AZIN1, ACTR10, BNIP1, FASN, SPOUT1, SMN2, DLST, YAE1, EXOSC3, URB1, POLR1F, DHX35, CENPC, SIGLEC10-AS1, GEMIN8, SRBD1, EXOSC6, NAA20,
ARL17A, KANSL3, MOB4, LRRC37A2, THAP12, SMN1, SNAPC5, GEMIN4, CTNNBL1, FAM25G, SMARCA4, GTF2B, ELAVL1, TSR1, CCDC140, LTV1, GTF3C5, CUL4B, NUTM2A, PIK3C3, RNF113A, RAD9A, EIF2B1, CHERP, CLSPN,
MED31, BCS1L, GINS4, NPIPB6, DNTTIP2, H3C14, WDR33, UQCRB, RPRD1B, MRPS16, PTPN23, EEFSEC, NHLRC2, TRMT6, TRAPPC4, FBXW11, PELO, EP400, NUP62, SARS2, PLK4, CHMP4B, ELP2, SLU7, EXOSC1,
ZRSR2, ZNHIT6, DYNC1I2, SNRPC, HEATR1, KYNU, ORC6, HJURP, MARS2, ARFRP1, ACLY, NBPF20, CUL2, KAT5, TRIM43, EPRS1, NSL1, SIN3A, WNK1, TRAIP, ABHD17A, SRSF6, GFM1, RAD1, GSK3A,
NAA15, ARID5A, PDE4DIP, DLG5, BANF1, GDF2, COX20, CRHR1, TIPARP, SRF, TGS1, EMC3, GOLGA8H, SDHD, PAF1, SRP19, GINS1, SKP2, CSNK2B, ALG14, PGP, SNAPC2, COG3, LILRB5, CDC6,
DHX38, CGB3, UQCR10, SNAP29, DPY30, METTL3, UBA6, VIRMA, ANKLE2, TTC4, PKMYT1, GOLGA8O, RPP14, INTS5, GEMIN7, LSM10, RTF1, ARCN1, RRP7A, TBCD, DCAF7, MAU2, ADRM1, RAD51D, TRAPPC8,
THOC7, ALYREF, WDR83, TTC7A, NLRP4, RIOK1, HIF3A, CTDP1, ATP6V1E1, TEAD1, WNT3, SPTSSA, TMED2, CHMP3, WDR7, TAF6L, STX18, ZNG1E, TOP1, ZWINT, NRBP1, SEC16A, MED30, DDX5, AQP7,
IST1, USP36, CENPW, ALDH16A1, RABIF, CFAP20, LIMS1, YEATS4, MRPL10, CHD4, NUTM2B, RNF103-CHMP3, EXOSC4, PPIAL4C, KRR1, TFAM, WDR5, NFE2L2, SFTPA2, INTS15, ELOC, CYC1, HSPA8, MIS18BP1, RPS7,
FURIN, HMBS, SEPHS2, ISG20L2, SURF6, DLX3, OR4F21, TARDBP, LSM12, HMGB1, TMEM143, MRPL23, NPIPA3, ZCCHC7, GTF2F1, HS6ST1, POLA2, RBBP6, PKN2, PDCD5, LIAS, NCBP2, NAA25, SAP30BP, TIMM23,
ACSL3, THOC5, RPEL1, OR13A1, MCRS1, GTF3C4, DCTN1, LENG1, SLC1A5, GABPA, FECH, EXOC7, EXOC2, DUSP13B, BRD4, UAP1, INTS10, ARPC4, POLR3E, PPP1R10, MRPS18A, ANAPC4, DDX24, MMS22L, ZFX,
RGP1, FNBP4, DCAF15, CCS, PSMD2, MYBBP1A, HOXD12, CD8B, SLC25A19, HIRA, SNAPC4, NDC80, MRPS5, HMGA1, ADAT2, DNAAF10, UBTF, PSMG1, CCDC47, POLR3D, AHCTF1, ACTL6A, TTI1, EEF1G, CSTF3,
EXOSC8, ATP13A1, MCL1, RNPC3, KIF14, CDAN1, PUF60, MCMBP, UHRF1, CCAR1, ADAT3, SETDB1, EWSR1, THOC2, STARD7, MRPS14, TWNK, EXOC4, VPS29, GOLGA8N, ACTR2, NPIPB3, CCDC59, MRPL15, CCNK,
PSTK, CARM1, CEBPB, DDX51, NUP54, NOPCHAP1, OSGEP, NOC3L, CDC73, STX4, CGB8, C19orf53, DPH2, COX4I1, ISCA1, CCDC174, FXN, CHCHD4, NUP43, DCTN4, RSPH6A, PRIM2, CHN1, DGAT1, EIF5AL1,
CCT8, TSEN2, MCM2, RNF20, CHCHD1, SMARCD1, RASGEF1A, TRPV3, KCNJ4, SUCO, CLEC11A, PTP4A2, PNN, RBMX, GTF2H4, USE1, RBM15, CAMLG, HUS1, BAP1, PROX2, PRKRA, NAA38, MRPL53, ATP5F1A,
RBM10, SAMD4B, HARS2, KPNA2, SRRT, RDH13, INTS8, GAPDHS, TMEM147, EPC2, TBC1D3, GTF2A1, TTC1, SFSWAP, INTS3, SHLD2, HYOU1, KCTD10, SLC6A17, MRPL40, OR4F16, RRP15, CD101, CFL1, BRCA1,
GET3, MRPS30, HSD17B14, CNOT1, PPP1R37, LUC7L2, POLG2, USP17L28, SLC17A7, STIL, UROS, LIPT1, MESD, REV1, NLRP2, ATP6V1F, SRP72, PRPF3, CARNMT1, CENPL, KDM1A, MST1, RAB6A, MRPL17, NAA30,
NCAPD2, HOXD10, NDUFA1, RAC1, GOLGA6C, BIRC6, MRPL30, HAUS7, CERS1, PLD3, SLC7A6OS, IFITM3, CDC16, RRAGC, KMT2B, VPS52, KCNQ4, VPS11, USP7, KDM2A, CDT1, SETD2, YBX1, TM2D2, ATRIP,
PPOX, METAP1D, UGP2, GAK, ESPL1, LRPPRC, CDC40, ZNF335, MICU1, CTDNEP1, USP5, TUBB4B, KLK4, TADA1, SPI1, CDC50A, SKA3, POMP, CUL1, B4GALT2, ST3GAL3, ZBTB11, COG1, TEFM, MRPL11,
SENP8, INTS13, UPF2, DEXI, GEMIN6, ZW10, LEMD2, UFM1, MTRNR2L1, TTF1, NCOA4, VPS18, FOXN1, TMEM41B, LIN37, TM2D1, PJVK, TRIM33, CNTN1, CKS1B, DDX27, UBE2V1, RPS19BP1, MED22, TMEM72,
JMJD6, TRNAU1AP, POTEF, POTEI, PTK2, YJU2, TFAP2C, KRTAP2-3, TP53TG3C, TP53TG3D, DCTN2, GTF2H2C, COG2, GAR1, APC, TARS1, NRF1, ZC3H13, XRN1, MYH9, ZMAT2, NDUFA13, UQCRHL, MRPL34, UBE4B,
PSMG4, MAGOH, WASHC2C, FOXD4L5, ANKRD20A4P, HNRNPA3, TBKBP1, PTCD3, SKA1, NBPF4, LIMS4, H2BC13, ADRA2B, CDX2, NECTIN2, AHNAK, BMAL2, TSPY8, GLDC, PRAMEF14, MAP4K4, BCL11B, AP4M1, XKRYP7, UTS2,
AJUBA, NF2, CLDN22
